Organism: Homo sapiens
Source: BioGRID ORCS
Library: SARS-CoV-2 interactome targeted library (CRISPRn, knockout, Cas9)
Format: Pool, positive and negative selection
Genes scored: 395
Analysis: MAGeCK-MLE
Study: Hoffmann HH (2020), PMID 33357464

Hits (27):
- RAB7A (RAB7A, member RAS oncogene family): Z-score 14.2
- RAB2A (RAB2A, member RAS oncogene family): Z-score 12
- CYB5B (cytochrome b5 type B): Z-score 10.4
- ALG8 (ALG8 alpha-1,3-glucosyltransferase): Z-score 6.49
- RTN4 (reticulon 4): Z-score 6.32
- MOGS (mannosyl-oligosaccharide glucosidase): Z-score 6.29
- ALG5 (ALG5 dolichyl-phosphate beta-glucosyltransferase): Z-score 5.7
- VPS39 (VPS39 subunit of HOPS complex): Z-score 5.26
- VPS11 (VPS11 core subunit of CORVET and HOPS complexes): Z-score 5.25
- NPC2 (NPC intracellular cholesterol transporter 2): Z-score 3.46
- AP2M1 (adaptor related protein complex 2 subunit mu 1): Z-score 3.29
- G3BP1 (G3BP stress granule assembly factor 1): Z-score 3.08
- SCAP (SREBF chaperone): Z-score 2.91
- RAB8A (RAB8A, member RAS oncogene family): Z-score 2.01
- COLGALT1 (collagen beta(1-O)galactosyltransferase 1): Z-score 1.62
- BCS1L (BCS1 ubiquinol-cytochrome c reductase complex chaperone): Z-score 0.912
- RPL36 (ribosomal protein L36): Z-score 0.69
- SRP54 (signal recognition particle 54): Z-score 0.569
- ZC3H7A (zinc finger CCCH-type containing 7A): Z-score -1.15
- CWC27 (CWC27 spliceosome associated cyclophilin): Z-score -1.59
- TBK1 (TANK binding kinase 1): Z-score -2.25
- RIPK1 (receptor interacting serine/threonine kinase 1): Z-score -2.47
- ELOB (elongin B): Z-score -2.71
- SEPSECS (Sep (O-phosphoserine) tRNA:Sec (selenocysteine) tRNA synthase): Z-score -2.89
- MIB1 (MIB E3 ubiquitin protein ligase 1): Z-score -3.72
- RBX1 (ring-box 1): Z-score -3.96
- GIGYF2 (GRB10 interacting GYF protein 2): Z-score -4.56

Screen: Increased/decreased resistance to virus in Huh-7.5, Virus: HCoV-229E (Human coronavirus 229E) 0.05 MOI
KO of genes with a positive z-score show enriched sgRNA levels in the presence of HCoV-229E, suggesting loss of the gene confers resistance against viral-induced cell death|KO of genes with a negative z-score show depleted sgRNA levels in the presence of HCoV-229E, suggesting loss of the gene sensitizes cells to viral-induced cell death
Cells: Huh-7.5 (Huh-7 Cell)
Setup: Virus Exposure, 14 Days, Virus: HCoV-229E (Human coronavirus 229E) 0.05 MOI
Phenotype: response to virus
